VU-0413807-2
Homo sapiens, Enrichr library LINCS L1000 Chem Pert Consensus Sigs

Set type: genes differentially expressed after treatment with a drug or compound
Resource: https://maayanlab.cloud/sigcom-lincs/#/Download

Up-regulated or higher (246):
CYP26B1, PTGER4, HOXC10, KDELR3, SUV39H1, SOHLH2, CITED2, CDC20, SLC16A1, TIMP3, FADS2, TWIST1, NID1, PLTP, PIGB, SRI, FAR2, KANK2, CXCL3, PLAT, MED24, COL4A6, CLEC2B, TMT1A, GNA15,
PTGIS, LAMB1, STK26, CHMP6, CLCA1, RNF128, BEX1, ITM2C, CHP2, CLC, ANPEP, PBLD, CRELD2, MANSC1, NPR3, SPINK4, TYMS, OXA1L, SPRY2, BTBD3, PLCXD1, AKR1B10, TUG1, PALM, MAGEA12,
RCAN2, FADS1, SERPINB2, HMGCS2, SAP30, FAM117A, PLCB3, GAS6, PMM2, KRT20, CDH17, ACTB, SLC4A4, PLCE1, IRS2, FKBP1B, EIF4G1, GATM, MYO1D, RAB32, TMEM47, TCN1, PLA2G7, CES2, IQGAP2,
AKR1B1, MYCL, LIMA1, WDR13, VRK2, CALR, GOLIM4, ABL1, GCG, ISL1, SMC1A, ADIRF, TLR4, THOC6, LGALS4, PIR, CCDC68, PDGFD, VPS28, IMPA2, TMEM106C, MAGEA3, GLUD1, KANK1, FBLN2,
SLC6A8, PLAC8, HOXC6, MTMR11, CDKN2AIP, MOK, PPFIBP2, PRKACB, FABP1, PEG3, EMP3, SFRP1, PLXNB2, TSPAN8, MEST, HEPH, TBX3, PLAGL1, FMO5, GUCA2A, SLC26A3, ADAMDEC1, FLNB, ENPP2, BICC1,
ATP11B, FCHO1, AOC1, AQP8, ANG, ADAMTS5, CYCS, MXI1, SULT1C2, RGS5, DLK1, XK, ZFP36L2, SSX1, HSD17B2, DHRS11, LGALS1, TCEAL9, NF1, PRKCB, GDPD2, OLFM4, GCNT3, EXT1, ATP10B,
CDK6, CCND2, CPSF1, CCNF, GATA2, DUSP5, NR3C2, RNF19B, SPINK1, VPS16, SLC3A1, LGALS2, TTC17, DEPTOR, PCK1, TRPM4, ADA, VILL, CLIC2, OSBPL1A, MAGEA6, REG3A, HSD11B2, ELANE, DAPK1,
CPQ, GSDME, PRTN3, CNOT3, TMEM164, ISYNA1, EFEMP1, COLEC12, HPGD, COL1A2, PLCB4, WEE1, ALDH1A1, LGR4, HACD3, NLRP2, PRSS3, ITGA8, RBM3, CALD1, CST3, ADCY9, S100P, ITGB1BP1, ANXA4,
MFAP5, IGF2BP3, CA11, TSPAN4, TM4SF20, KLK1, PRKDC, STON1, PDLIM4, MANF, SI, CYC1, MS4A3, MEP1A, OLFML2A, LRP12, ADM, SLC25A20, BSG, SRC, ROBO1, DDX39A, DGAT1, PROCR, RNASE1,
CPS1, XAF1, LAMA4, COL4A5, PDIA4, CHP1, PTP4A1, CCDC86, CPM, PIK3C2B, MUC2, PTX3, C2CD5, JAM3, ARG1, VPS72, PLIN2, MICALL1, PKIG, AHNAK, GUCY1B1

Down-regulated or lower (245):
TLR2, SYBU, NR3C1, COL11A1, CDCP1, ID3, MOB4, RGS4, SHB, SERPINA5, ATP1A1, TESC, MT1HL1, BARD1, RFX5, LSM5, VLDLR, MAP4K4, C1QTNF3, PRRC2B, SUSD6, POLR2K, PLPP2, LSP1, LOXL2,
SGCG, CD53, ETV5, PKIA, S100A11, PCP4, RNF43, UCP2, NOTCH2NLA, HTRA1, NELL2, TSPAN13, FBP1, CXCL14, G3BP1, PVALB, DNAJB1, ATP6V1D, TENT4A, GEM, RCAN1, DPYSL3, SLC7A5, FGG, CYP17A1,
DDX3Y, CALML3, S100A9, RUBCNL, ALOX5, NIT2, ANXA3, ARHGAP29, TMEM87A, COX17, FABP4, GAP43, ATP6V0E2, RUNX1, SPTSSA, PLEK2, SFTPB, THBS2, TNFRSF12A, GPM6B, P4HTM, SFN, TGFBR2, GSTT1, DPEP1,
ESR1, ADI1, DCLK1, LTF, GCLM, CLDN7, NR4A2, MT1X, MKNK2, HLA-DQA1, SEPHS1, S100A2, S100A8, ATP6V0E1, IFI27, SFTPD, ATP5F1E, PPIC, SPRR3, TNC, EIF1AY, LCN2, WWC1, CLNS1A, ACYP2,
EPCAM, NMU, LGALS3BP, CSRP2, INSIG1, EGR2, SLC22A1, VSNL1, CEMIP, SEMA4C, VTCN1, ARPP19, SLPI, HAPLN1, CHAC1, CYP1A1, CORO1A, SERPINA3, SPP1, IL16, CP, SPOCK2, LRIG1, FCMR, DKK4,
AQP3, TGFBI, RETREG1, LEF1, MYO1B, PIP, NGRN, ADO, MICAL2, TCL1A, PLEKHO1, STC1, PLEKHM1, SMYD2, TAGLN, AKR1C2, KDM5D, NEBL, TACSTD2, GPRC5A, CYP4B1, PHLDA1, CA2, POLG2, POLR2I,
HSPA14, RNF7, IRS1, HGD, KCNS3, TDO2, ALCAM, FOSB, QDPR, CHST15, IDH1, WFDC2, PCK2, SERPINB9, CKM, KIF14, TAF9, AKR1C1, LPCAT1, GDF15, HSPA6, PRPF4, CADM1, ANOS1, REEP5,
MT1F, HLA-F, POLD4, CYP2A6, HLA-C, NPIPB3, RDH11, CSTA, MRPL39, EFCAB11, CYP1B1, TCF7, CLU, SORBS2, RPP38, IL6, XPO7, PTPRE, ATOX1, CHD7, TUBB2B, UCHL3, ENO3, KRT13, CACNA2D2,
A2M, BIN1, NDUFB1, PRKAR1A, MMP7, FPGS, SLC39A6, SFTPA2, SDC1, CXADR, GRHPR, CFB, APOD, CD55, PODXL, HSPH1, DECR1, SLC1A1, BACH2, CX3CR1, MNAT1, NUAK1, PDGFC, SH3YL1, GFPT2,
MLPH, MB, ASNS, MLF1, ACD, CD9, MSRB2, BPHL, SERINC5, ZHX2, IFT25, SPR, KRT19, ATP6V1G1, FCN3, RAD23B, LIF, SCGB1A1, COG7, TM2D3
